Set: C9ORF96 knockdown 96h A549
Species: Homo sapiens
Database: Enrichr library L1000 Kinase and GPCR Perturbations
Set type: genes differentially expressed after knockdown, knockout, mutation or overexpression of the named gene
Resource: https://clue.io/

Up-regulated or higher (300):
ADGRG3, LRFN3, ZNF471, SPG11, OR2H2, ADH6, ZBTB22, TTLL1, CDH15, CPN2, EGFR, LOC100507619, NUMA1, SLC18A3, MAT1A, NPY2R, MBTPS1, CUL9, TBX1, IFT54, PRKAG2, QTMAN, LOC646934, VPS9D1, POLD4,
LPAL2, PDE1B, AAK1, DPH5, ANKMY1, FOXJ1, KRT8, PKD2L2, PDE10A, CDKL3, CRTAC1, KCNJ4, OR5I1, PTPRH, CIRSR, KIAA0319, UBA7, TRADD, FASLG, EFNB1, RNASE3, ZBTB43, NQO2, MRTFA, SIL1,
FKBP4, LAMA1, PRKAA2, MPPED1, CEP350, WDTC1, PTCH1, CUX1, POGLUT1, B4GALT7, SDK2, DDR1-DT, FAM53C, CLEC4M, SRP19, PSG11, ZNF268, CEP162, RPL13, ARVCF, PRKN, HLCS, SULT4A1, TRAPPC10, CHPF2,
CHRNB4, SLC5A5, RARS2, ASIC3, LOC100507424, MED13L, THRB, LMF1, ODAD2, DLGAP4, GPR75, DTNA, FABP2, ENGASE, IKZF4, KCNC2, MYO7B, CDK10, DNAJC4, MASP1, WDR25, CYP2J2, DNAJB14, THAP3, NHERF4,
TADA3, TRPV5, LOC100508797, ZFAND3, PPFIA3, HLA-B, DENND6B, F11, FYB1, SLC6A5, FAM90A1, TRAPPC6A, WNT2B, GRM6, JHY, RPAP2, GCKR, AMELX, GPLD1, TSPOAP1, PICK1, ZKSCAN5, ALDOC, POLR1B, ARSD,
APOE, ATF5, IFNA7, SIX5, LGI2, LOC100134713, TK2, ACOT11, RING1, TAT, NPHS2, BFAR, SPAG8, DGCR2, SPATA2L, ADAMTS20, ZNF639, AGAP2, TAS2R13, SERPINA3, BTN2A2, ABHD18, DRICH1, TMEM212, IFT38,
DCLK2, PPP2R1B, TBX6, CHRNE, F2RL2, POFUT2, AP4E1, HCG26, SLC7A4, DELEC1, ADCY9, ASTN1, KIAA1654, RNF121, TLL2, LOC729164, PFDN6, APAF1, ECSIT, BORCS6, SPTBN5, RNF44, MCM3AP, ZNF76, PLIN2,
TMEM238L, DCSTAMP, CEP290, CRHR1, TAS2R9, CFAP410, CACNG5, NSUN5P2, SLC19A4P, KCND3, CDC40, ATXN2, LCOR, MAPK8IP2, KPLCE, RPN1, GABARAPL3, MRPS12, NME1, CT62, CYP2B6, EIF3L, C2CD2L, FUT2, SYTL2,
OGFOD2, NXF2, OR2B2, CASS4, MAD1L1, DNAH2, PROX1, ZC3H7B, SURF1, NBR2, CRYBA1, HIF1A, FOXL1, ZNF507, CD101, TVP23B, BTRC, MMP25, MCF2L-AS1, HRH3, FLJ11292, EIF3M, RGL2, KCNA10, TBX21,
PCM1, RNASEL, USB1, MYO15A, BPTF, GRM7, CSHL1, AGR2, RAB36, ABCC6, TANK, GAB1, SMIM2, BBS9, LOC644450, PIK3C2B, DYNC1LI1, ARMC9, NR1I2, LOC100506469, RITA1, FARP2, LINC02249, KRTAP5-9, PACRG,
TPMT, PAPPA2, NDUFAF5, TRAPPC11, DEF6, TTC12, ERC2-IT1, MIEF1, TMPRSS5, LOC100294145, KPNA5, VPS37A, MASP2, GPR157, NGFR, GGTLC2, RPS6, CCDC71, AMN, PVT1, ATRNL1, ZNF287, COPS7A, CEMP1, TTC38,
RABGGTA, KIR3DL3, SULT1B1, ZCWPW1, NOX3, CUEDC2, ALPK1, TP53I11, LPXN, CACNA1G, NEU2, CXCR5, LOC441204, GNRHR, GADD45A, TNFSF13, STAM2, FRAT1, VPS28, TAS2R8, FETUB, CCNJL, NR1I3, C5AR1, CDK13

Down-regulated or lower (300):
TTI2 TIAL1 ATG101 SAMD4A PML CRTC1 CDC20 DGCR5 LGALS14 NSL1 CNOT1 CTPS2 SF3B4 GYPB PDE6H SNX1 SPANXC CNOT9 EVPL REST ANXA11 CBX8 RIF1 PIGQ MYL12B
ZFP64 KMT5A PKMYT1 TSR2 MCTS1 STMN3 BUB1 SNRNP35 UBE2C NUP88 ESPL1 ACOT9 PEG10 UPF3B GTF2H4 ZSCAN12 HCFC2 CCDC28B RABL6 PAK2 ST8SIA2 ABI2 APP PCGF1 EIF5A2
MAFB PSMC6 PARPBP CD9 KIF2A TUBB6 DIABLO PSMD10 SEMA3G POLE2 FOXM1 UBXN6 GULP1 MRPL48 RACGAP1 RFX2 ARNT SNRNP70 GPD2 PLK1 ANP32CP CSRP1 COA1 TGFB1I1 PSMA7
POLR2D CR1 HSD17B3 AQP7 TMPO EDRF1 PSMC3IP CDX4 KRT75 IDI2-AS1 FBXL18 CDCA8 BRF2 PYY2 SGCB CDKL2 GOSR1 UMPS ANAPC15 AKIP1 MRPS16 P2RX4 TADA2A THOC1 UBE2H
CCNF PPP1R2C DBF4 CHRNB1 CLDN3 NUP85 ZNRD2 ARRB1 FGF17 TTK LIMS2 KPNA2 RPS7 ACP6 TUBGCP5 TENT5C KLK14 CHAF1B SH3GLB2 GPD1 SBNO1 PLXNA2 PDIA6 SNX29 MED31
PRKAR1B MICU1 ABCG4 SYNJ2 MRPL49 TIPIN TFDP3 UCP3 RPA1 HJURP SIRT4 NIP7 BAP1 LBR RRM1 ATXN7L1 CCNE2 PAX9 CHD8 CFAP70 CELA2B SRSF4 WDR76 RPL30 SPTLC1
MATN4 SMYD5 DDX51 ZNF211 SURF2 MTNAP1 GYPA JPT2 CXXC1 HPGD CDHR5 POLA2 C12orf43 PIP5K1A ZWINT TLE2 SLC27A3 CS FKRP EWSR1 PHLDA2 HMGCS1 GINS3 PSMB1 RAD54L
TRIP4 NCOR2 RPL17 CDCA3 FANCI WDHD1 DNAJC9 MRPS14 EXO1 THOC5 ABRAXAS2 ARHGEF11 GPN3 SNRPA SHMT1 SLC22A8 KDM4D TTC31 COG2 PRPS1L1 TMEM209 RNF40 WASHC4 LTBP4 MAP3K6
UBQLN3 ARID1A BRCA1 PPP6C NRF1 GID8 SZRD1 DNAJC8 NUBP1 POT1 ELK1 SGF29 MTCH2 RNASE1 CBLN1 TIMM10 PHLPP1 EGFL6 ITPR3 ATAD2B ASMTL-AS1 CCDC70 RECQL4 PCLAF ATG13
TASOR NCAPH2 HMGN5 ASF1B TRAIP POLA1 MLLT10 CENPI POLR3K MAP3K10 CKS1B ADIPOR1 SMARCD1 PIGC RFC1 ZNF174 RASAL2 LENEP SFTPA2 PRIM1 PIGO SLCO1A2 NAALADL1 ODF1 GLE1
USP39 CMA1 PLK4 IL4 TIMM10B MARK3 CENPN PRDM8 YY2 RAB8B C1D RAD54B NUP153 NOL11 CAMK4 CENPA METTL22 ATAD2 STAG1 ALLC CDC25C PIAS4 CPNE6 PYGO1 ATF2
MED27 KAT8 LRRC42 SHPK SMAD4 RANBP1 DENND4B CUBN PRSS8 DUSP13B UTP11 NOC4L MORC1 VRK1 LOC254896 TRIP13 PNLIP RNASEH2A TOP3A GTSE1 FRS3 ACTG2 SAP130 TROAP CYP7B1
